Huh7 Stably Overexpressing Crabp1 GSE101934 1
Homo sapiens, Enrichr library RNAseq Automatic GEO Signatures Human

Study: GSE101934
Set type: genes differentially expressed between conditions of a GEO RNA-seq study

Up-regulated or higher (250):
IP6K3, AGPAT2, RP11-216L13.17, PLA2G7, TMEM183A, RERG, TDRD12, INPP4A, RORA, PITX2, SMARCA2, COL14A1, RPL9, KIF7, THBS4, PLIN2, ACAA1, LLGL1, TUBB8P7, LDHA, NUP210, MGAT4A, CD9, PFKFB4, DLK1,
KCNJ8, PLEKHA6, DKK3, MIA3, SERPINE1, GAPDH, ISX, ADIPOR2, XPR1, MVP, HAS2, CTD-2192J16.17, DAB2IP, AP000275.65, IGFBP4, COP1, FGB, SHE, FKBP10, CYP51A1, GPAT3, H2BC20P, CD276, RGL1, DPP4,
FREM1, LRRC37BP1, RASSF5, SCARF2, INHBB, CMPK2, ALDH9A1, GATA6, HSPB1, EGLN3, SUCO, RTN4, VAMP8, SLC22A3, SNRPE, MAN1B1, NIPSNAP2, RNF144A, SLC9A6, PIK3C2B, EPCAM, LIPG, PHB2, PHC1, DNAH6,
TMEM9, FLVCR1, MPZL1, SORBS1, CTC-435M10.3, RRBP1, QSOX1, TPD52L1, PAK5, BTBD8, ESRRG, PRDX6, MRPL51, ANTXR1, NPTN, CREG1, TNFSF4, GOLT1A, CSRP2, CMTM3, SERPINE2, TPI1, GALNT4, SERPINH1, MAP3K9,
DARS2, TRIP10, NEU1, ANK3, SGMS2, SLC25A18, IARS2, TMCC3, GPD1L, SSBP3, SPTBN1, CKB, GGCX, ERRFI1, HUNK, NDRG1, LAPTM4B, TMEM39B, DHX32, PRAP1, CEP350, EDNRB, ENPP2, PAQR5, HPSE2,
ANTXR2, KIFAP3, SLFN13, PLXNA2, FRMD4B, TNS1, EMP2, ADAMTS9, CD24, CGNL1, GINM1, TSPAN12, DENND2A, COL1A2, NUF2, PLRG1, TUBB8B, COL2A1, DZIP1L, FGG, POU2F1, TRIM2, PBX1, PYURF, LCP1,
SCNN1A, GLUD2, ZBTB37, PCOLCE, JCAD, DGCR6, FYN, TMCO1, RAB1A, FGA, INAVA, SRSF12, MEX3A, DMKN, TMEM130, ADAM28, JUP, OXCT2, OSBPL10, PSME4, TMSB10, PKDCC, ELMO1, GRK3, LGSN,
CYB5R1, FUT3, TUBBP5, TSPAN5, CDCA7L, CTSE, ZNF568, FADS2, SERINC2, DHRS3, EPO, DPYSL3, SOX4, MRPL30, TP53BP2, ZNF511-PRAP1, CHRNA1, POGK, NSL1, FAM20B, TECRP1, ADAMTS12, SNCAIP, TMEM176A, TUBB2B,
NUCKS1, SOAT1, PTPN22, DCHS2, TDRD6, CREB3L1, MALRD1, P3H4, PRRC2C, SORBS2, LGALSL, POGLUT1, LAMC1, LPAR1, PTMS, TRMT1L, CTSL, DYSF, PRNP, ACBD6, DHCR24, SUB1, KCTD3, MRGPRF, KIAA1671,
DAB1, PEDS1-UBE2V1, NAV2, GPRC5C, C8A, KDM3A, LFNG, HMGN2, GPRIN3, TRABD2B, BCL2L10, NENF, RIN2, ZNF736, KRT19, POU2AF2, SCARB1, MPC2, ZNF733P, SMYD2, MTTP, CBX5, NCOA4, RP11-208G20.2, TADA1

Down-regulated or lower (250):
IL18, SRP9P1, AP000769.1, MGAT5, SLC75A1, CTD-2550O8.5, USP53, CYB5A, NOAZFP, ALKBH2, SEC24D, MUC6, GOLGA8IP, HDAC4, BLVRB, RP11-96L14.7, PCDHGA12, PLCXD3, ZMAT4, ZNF677, ACADVL, DTNA, CDH7, MTRNR2L1, RP11-58C22.1,
NDUFA10, HPX, PASK, TMEM200A, ALB, INTU, ARLN, MACIR, HDLBP, UBD, C1S, AC004813.1, ASGR1, HSPA4L, PLCB3, FTCD, VIL1, HOXA1, EFHD1, FOXJ2, BICDL1, AKR1B1, RP11-244H3.4, SEPTIN2, GOLGA8B,
MXD1, F2RL2, ORM2, PLAA, SEL1L3, PDE4B, HACD1, RPL21, COL9A1, AKR1C1, ZNF559-ZNF177, AKT1S1, PIM3, BAX, RP11-571M6.15, TMEM87B, DBNDD2, PLK4, ING5, CDC42SE2, LUZP6, NADK2, PRMT9, CCNY, RPS19,
DADB-127H9.10, RPL23AP47, KIAA1210, SLC2A9, ZSWIM9, TBC1D9, SPTBN5, PI4KAP2, ZNF865, PLXNB2, LLNLF-176F2.1, ABCA10, GRPEL1, AKR1B10, CTC-360G5.8, HMG20B, BEND7, CCN6, GAB1, KLHL9, SPDYE11, CSPG4P10, MAPK12, CAAP1, ZBTB7A,
MICAL1, RHBG, NCCRP1, KYNU, ZFP36, TRABD, MAN2C1, RPRD1A, RP11-587D21.1, ZNF709, CAPS2, CAPN10, RNF207, STK4, GATD1, PKD1P5, PILRB, CTNND2, HECW2, D2HGDH, CTD-3199J23.6, KEAP1, MTRNR2L12, HELZ2, TXNRD1,
DBH, GNG12, MYH14, STARD13, MYH7B, GLRX, PTPRU, S1PR3, SIRT6, SLC67A1, GFRA1, ELF1, GCNT2, MYPOP, SSTR5, PDE11A, ALKBH3, TUBA4A, CD68, FOXG1, MOCOS, AP2A1, IL22RA1, HYAL3, IL15,
MID1, GPR35, SPPL2B, GPNMB, LRRC39, S100A6, PCDHGA2, SRXN1, FBXO2, NAV3, FARP2, IFT88, FAT3, AKAP11, NUDT5, CFI, NPEPL1, RNPEPL1, JADE1, PPP6R2, EGF, SYMPK, HYI, MOGAT3, CDA,
CASP4, SIAH3, EEF2, GPER1, SVEP1, SMPD3, LBP, NPAS2, RP11-577H5.5, ATG4B, LMO3, LRP1B, RP1-130H16.18, RANBP3L, OTUD4, LRRFIP1, DNAAF5, GC, LACC1, NUP58, PRDX1P1, LURAP1L, MAP2K2, AL513412.1, ADAT2,
RGL4, RP11-206P5.2, IRF3, SH3BP4, FRY, COCH, HP, COBLL1, GABRE, PECR, GPHN, NR1H2, ABCC3, ASB1, GALNT1, RAB4A, TUBGCP6, TLE5, RP11-544M22.13, MTERF4, ADM2, POLR1D, L3HYPDH, GBP2, SQOR,
STAG3L5P, SLPI, WWC3, MAP2K3, ELP2, KIAA1217, F12, PSEN2, DGKH, C17orf107, ATP8B3, CPEB2, STK25, ANO7, LENG8, PLIN4, HYPK, MTRNR2L8, SAA1, CCNB3, LRG1, ARHGEF1, ANKRD50, THAP4, SAA2
